Organism: Homo sapiens
Source: Enrichr library LINCS L1000 Chem Pert Consensus Sigs
Set type: genes differentially expressed after treatment with a drug or compound
Resource: https://maayanlab.cloud/sigcom-lincs/#/Download

Up-regulated or higher (244):
AKR1C3, OLFM4, RNASE2, ZNF318, PLPP2, TM9SF3, GALNT6, ACSL5, TGM2, CLDN4, LMO2, WEE1, TNFRSF11B, ANXA1, NEO1, TPPP3, PPP1R3C, GBP2, PLEK, ZSCAN31, VNN1, NETO2, TMC5, TFPI2, MEIS1,
PBLD, ACP5, KRT13, PELI1, PRKAR2B, GATM, CA12, ADRB2, ESR1, ALB, NFATC3, KANK1, PDGFD, MAPK1IP1L, NRP1, MSMB, SLC30A1, TP53I3, P3H2, S100A8, LY96, FZD10, PLAAT3, GSTA1, TACSTD2,
ARMCX2, EML3, IL1RN, COL14A1, ARMCX1, JCHAIN, PLA1A, PDZK1IP1, PLAT, ZDHHC6, EXT1, LEPR, PSTPIP2, IDO1, ELF3, SORBS2, TYROBP, REG1A, TCN1, NID1, MUC4, SLPI, CFB, EPB41L1, CYP1B1,
AHNAK, C4BPA, EYA1, PPFIBP2, CXCL14, JAG1, TRPV2, CAPG, KAZN, PDZD8, APOC1, CXCL8, MLPH, NES, RGS5, AZGP1, ALDH1A1, GDF15, AKAP8, DEFB1, LDB2, SLC3A1, WLS, PLEKHA5, SALL1,
ELANE, HOXA10, MPZL2, DACH1, DEFA5, GATAD2A, LPAR1, PRPF4, TSPAN12, TMX4, ADIRF, NOP10, MDK, VAV3, MMP7, BDKRB1, ITIH1, LYZ, KRT23, HABP2, ORM1, ITGA8, CD44, SEL1L3, PLK2,
SLC2A10, PTPRD, NKG7, SRGN, SLCO1B3, TXN, REC8, S100A6, RRP12, PTPN3, CDC20, RBP1, AZU1, NFE2, MEIS2, CD320, KEAP1, LGALS3, DNAJC12, SYT1, CAMKK2, RAI2, ATF5, DNMBP, LAMP5,
RNF167, TIMP1, CD40, PTN, DMBT1, TMEM176B, ID1, FKBP10, FRZB, SLC39A8, ITGA4, SCAND1, S100P, AKR1B10, USP3, CRABP2, GLIPR1, PLAAT4, GCLM, CHST2, CYP4F3, HK3, SERPINB1, GABRP, PLCB1,
PLAC8, PLBD1, PSMB8, ALDH3A1, NPM3, AHSP, MS4A3, HNMT, SCGB2A1, HOXB2, ANK3, LRRC17, KRT6A, ERLIN1, RAD23B, TBC1D9, TOR3A, LCN2, FOXF1, SLC11A2, IFI30, GC, NUP85, DUSP5, TSPAN8,
RGS4, ENPEP, PAK1, CYP2E1, CYP39A1, CDC42EP3, HBB, RAB5IF, METTL1, SERPINA1, LYN, BASP1, SCGB2A2, CTSL, FBP1, MAP3K5, FGR, TMEM176A, FZD2, CPB1, NAV3, RUFY3, SPON2, PDGFRA, F12,
IL20RA, PID1, G0S2, KRT18, CES1, PPOX, PEG3, GLCE, GULP1, PLIN2, ZNF516, HBD, SPRR3, ALDOB, TBX3, LTBP1, SCGB1D2, CLIC1, CTSG

Down-regulated or lower (247):
ABCC4 ACD ACKR3 ACSL3 ACTA2 ADAM10 AEBP1 AK4 ALOX15B ANOS1 ANXA3 APBB2 APOD APOLD1 APPBP2 AQP1 ASCC3 ASMTL ATAD2 ATOX1 ATP6V1D BAALC BCAT1 BCL11B C1QTNF3
CA4 CALCOCO2 CARMIL1 CASP2 CBX1 CCN1 CCN2 CCN5 CCNC CCNG2 CCR7 CD164 CD34 CD59 CD9 CD99 CDC45 CEP57 CETN2 CHCHD7 CHEK1 CHP1 CKB CLEC2D COL10A1
COL11A1 COL9A3 COMP CREBL2 CRYAB CSF1R CSRP2 CTNNB1 CYFIP1 CYFIP2 CYP26B1 DAPK1 DCT DHFR DIP2C DMD DNTT DPYSL2 EIF1AY EIF2S3 EIF4EBP1 EIF5A EPYC ETHE1 EXOC5
F13A1 FABP7 FAM107A FAM162A FANCI FAR2 FASN FBN1 FBXO11 FCGBP FERMT2 FGF9 FKBP5 FLNB FOXO1 FZD6 GABARAPL2 GAS1 GLDC GPM6B GPRC5B GSN HACD1 HACD2 HERC5
HIVEP2 HLA-DPB1 HMGCS1 HMMR HNRNPL HP1BP3 HSPB1 HSPG2 IDI1 IFI6 IFRD2 IGLL1 IGSF3 IKZF1 IL16 IL1RAP ITGAV ITM2A KDELR3 KDM3A KIF14 KLF9 LGALS3BP LGMN LITAF
LMCD1 LOX LPIN1 LRRC15 LSS LTBP2 LUM MAGEA12 MAP1LC3B MARK4 ME1 MFAP5 MKNK1 MLXIP MT1E MT1F MT1G MT1M MT1X MTUS1 MXRA7 MYBPC1 NDRG1 NPIPA1 NPIPB3
NRCAM NRN1 NSG1 NUTF2 NXN ODAM OPHN1 PADI2 PCCB PCDH17 PDE4DIP PDGFRL PEBP1 PEG10 PFKFB3 PFKL PFKP PKIA PLEKHB1 PLP1 PLS3 PMP22 PNMA2 POU4F1 PPL
PRDX6 PTER PTGER4 PUF60 QRSL1 RB1 RBBP4 RBP4 RCAN1 RDX RIMS3 S100B SAMD4A SCD5 SDC4 SELENOW SELL SEMA3C SERPINF1 SGCE SGPP1 SHCBP1 SLC1A3 SLC25A1 SLC39A14
SLC46A3 SLC6A8 SLCO2B1 SNX7 SORBS1 SORL1 SOX10 SPARC SPTBN1 SRPX SSR3 STUB1 STXBP2 SULF1 SYNGR3 TAF9B TANK TBC1D16 TBC1D31 TENT5A TGFBR2 THBS2 TIMP3 TMEM135 TNFRSF10B
TNFSF4 TNNT1 TOX TPM2 TSPAN13 TSPAN4 TUBB2B TWIST1 TYR TYRP1 UBL3 UFM1 UQCRC2 USP34 VSIG4 VWF WASF2 WSB1 WWC3 ZBTB16 ZNF395 ZNF586

Gene list: Dephostatin
